# Sirna-Mediated Orai3 Mda-Mb-468 Exposed GSE107692 1

Organism: Homo sapiens
Source: Enrichr library RNAseq Automatic GEO Signatures Human
Set type: genes differentially expressed between conditions of a GEO RNA-seq study

Up-regulated or higher (250):
ABCA4, ABHD11, ACAD10, ACAP3, ACOT2, ACTBL2, ACTR1B, ACY1, ADCK5, AGT, AKR1E2, ALDH7A1, ALKAL2, AMACR, ANK3, ANPEP, AP4M1, APCDD1, APEX1, ARHGEF19, ARHGEF9, ARRDC2, ARSD, ARSG, ARSJ,
ART3, AZGP1, BACC1, BBLN, BIK, BOLA3, BRD9, C17orf58, C5orf46, CA2, CALML5, CAPG, CASP6, CCDC28B, CCDC32, CCL28, CCN3, CD24, CD276, CD59, CDKN2A, CHKB, CLDN3, CLU, CLUL1,
COL4A1, COMMD1, COXFA4L2, CPS1, CRYAB, CTD-2583A14.10, CTSH, CXCL12, CYB5D2, DBNL, DCD, DCXR, DHCR7, DUSP3, DUSP4, DYRK2, EEF1DP5, EFS, EPHA4, F2R, F2RL1, FAAH, FAXC, FBLN2, FBN3,
FDFT1, FPGS, FSTL1, FUCA1, FZD4, FZD7, GALNT1, GGACT, GGCX, GLB1, GLUD2, GLYATL2, GNG4, GNPTAB, GPR12, GSTA4, GUK1, GUSB, HMGCR, HS6ST3, IAH1, IFI30, IFIT5, IFITM1, IFT70A,
IGSF9, IL27RA, ITGB6, JPT1, KANK2, KCNK2, KIAA1549L, KLHL12, KRT14, LDLR, LFNG, LGALS9, LIPA, LPIN1, LY75, LY75-CD302, MAD2L2, MAPK11, MATCAP1, MDK, MECR, MEGF10, MEGF6, MEIS1, MEST,
MEX3A, MGAT4B, MICAL1, MTARC1, MYBPC1, MYL6, MYO3B, NAALADL2, NADSYN1, NEDD9, NIT2, NMRAL1, NOL3, NREP, NSMF, NUDT18, NUDT8, NUPR2, NYNRIN, PAFAH1B3, PCBP4, PCDH18, PCDH20, PCDHB14, PCDHGB1,
PCYOX1L, PDCD2L, PDLIM3, PGBD5, PLAAT1, PLAAT4, PLBD1, PLCE1, PLEKHS1, PODXL2, PRICKLE1, PRXL2A, PSKH1, PSMB10, PTGES, PTGFRN, PTGIS, PTK7, PXYLP1, QTRT1, RAB40B, RAC3, RALGDS, RBP1, RETREG1,
RGL1, RGS2, RHOBTB1, RP11-262H14.5, RP11-343C2.11, RP11-65B7.2, RPS14, RPS15, SCNN1A, SECISBP2, SERPINE1, SFRP1, SGCD, SLC12A2, SLC15A2, SLC25A1, SLC25A11, SLC27A3, SLC29A2, SLC2A4RG, SLC35E2B, SLC40A1, SLC6A11, SLC6A14, SLC6A2,
SMPD2, SNX12, SOSTDC1, SPON2, SPTSSB, SRPK3, SSBP4, STK38L, SUMF2, SYNE2, TAGLN2, TARBP1, TAX1BP3, TBC1D26, TEAD2, TFPI2, TGFB3, THBS1, TKFC, TMEM141, TMEM179B, TMSB10, TMSB15A, TMTC4, TNFRSF10C,
TNFRSF21, TRAF4, TRIL, TRIM32, TSPAN2, TSPAN6, TUBA1A, TUBB2A, TUBB3, TXNRD3, UCKL1, ULK2, UROS, VASH2, VGF, VGLL1, VTCN1, WBP1, WFDC2, WNK2, ZNF252P, ZNF32, ZNF33B, ZNF397, ZNF649

Down-regulated or lower (250):
EFL1, DNHD1, SAR1A, OXSR1, RASSF1, TTPAL, C1orf210, RAB39B, MYH16, MYLK, CAPN14, DGKA, HMGN5, RGP1, RAB3B, TMED7-TICAM2, HECTD1, HSPA1B, S100P, COL6A2, TMEM168, AC093642.5, LGI2, GFPT2, CDCP1,
SMIM3, SEC24D, ESRP1, DSE, SH3D19, COL4A2, PRPF18, GCNT2, ATP6V1E1, DNAJC6, GJB3, CTC-281F24.3, UBA5, TRIP11, UNC5B, WIPI1, ANTXR2, DHX15, PTPRE, HKDC1, TOM1L1, IL2RB, HNMT, ALDH8A1, LPXN,
SLC25A30, SLC3A2, PANK2, HMOX1, LBP, RNF4, SLC20A1, TFPT, ABCA1, MYO5A, REM2, SEC63, KLK6, MITF, BLTP3A, HYOU1, CCDC163, SERPINA1, DICER1, ARMC9, SAA1, ZNF165, MORF4L1, ERP44, PANX2,
DNAJB11, PDZD2, DDR2, NUCB2, SLC33A1, SEC62, ETV7, GALK2, SEL1L, WARS1, IL1R2, PPAT, BRI3, GASK1A, TUBD1, TVP23B, NSUN7, IBTK, LNP1, MKKS, PLEKHB2, PARM1, ERLEC1, SBSN, ARHGAP11B,
TRIM16, ELOVL4, PCDHGC3, CTC-281F24.5, TMEM39A, SERINC2, RBBP6, CCR2, CSGALNACT2, TWSG1, MTDH, SRP68, PRDM7, ANOS1, YTHDC2, GID4, LMTK2, HNRNPA2B1, KCNF1, CCNA1, PM20D2, MARCO, SRPRA, IDS, HERC5,
SLC46A3, GOSR2, IKBIP, GFPT1, LY6E, CEMIP2, TSC22D1, RABGGTB, FAM91A1, PPM1K, TRIM16L, DENND5B, CCPG1, ANXA5, LZTFL1, AXL, ORAI3, ROS1, DUSP12, CLGN, SPRING1, RBM39, ATP6V0A1, PBX3, SELENOS,
SHQ1, SLC35E1, TMEM45A, CNNM2, DIS3, IL18R1, SLC36A1, MON1B, LRRFIP2, ZNF37BP, NMNAT2, UPP1, MIA3, KCNMA1, RGPD8, SLC7A11, GABARAPL1, FBXO32, STC2, ID1, GCLM, LAMP3, CRYBG1, RALGPS1, LZIC,
CFAP58, RBCK1, TRIB3, SLC5A3, AC104532.2, ATP5F1A, HSP90B1, DPP9, GRK3, RIMOC1, ATXN1, UGGT1, RHOF, FBXO2, DNER, MIEF1, SLC38A6, RPLP0P2, SLC6A12, HTRA4, SLC35F2, TVP23C-CDRT4, PPARA, RAB13, DNAL1,
TNXB, PGM3, SLFN5, LARP6, MANF, HSPA1A, POPDC3, RCAN1, ABCG1, GCLC, DSG3, ADGRV1, CYP4F3, XRCC4, MCFD2, IDH3A, SF3B6, EML2, SGPP2, CCNYL1, NAF1, ALKBH8, HNRNPH3, FGL1, KCNJ5,
LAT2, HPCAL4, ERCC5, MPZL3, MRPS6, SDF2L1, PDE4DIP, CCNP, SETX, HPCAL1, ERO1B, ZNF510, PLEKHA2, SMG7, CASP14, GCC2, CDV3, AC093616.4, QRFPR, GPR137B, NIBAN1, GABRA3, UAP1, OSBP, ANG

Study: GSE107692
